# CPC009 PC3 24H-BRD-K18724229-10.0

Organism: Homo sapiens
Source: Enrichr library LINCS L1000 Chem Pert
Set type: genes differentially expressed after treatment with a drug or compound
Resource: https://clue.io/

Up-regulated or higher (25):
- AAK1 (AP2 associated kinase 1)
- AHCYL2 (adenosylhomocysteinase like 2)
- AMDHD2 (amidohydrolase domain containing 2)
- ANO2 (anoctamin 2)
- APOE (apolipoprotein E)
- BAHCC1 (BAH domain and coiled-coil containing 1)
- BCAT1 (branched chain amino acid transaminase 1)
- CCKBR (cholecystokinin B receptor)
- CRADD (CARD and death domain containing adaptor protein)
- DPT (dermatopontin)
- EI24 (EI24 autophagy associated transmembrane protein)
- EIF4B (eukaryotic translation initiation factor 4B)
- GCLC (glutamate-cysteine ligase catalytic subunit)
- GNL3L (G protein nucleolar 3 like)
- GOLGA2 (golgin A2)
- KDM5A (lysine demethylase 5A)
- LAMP2 (lysosome associated membrane protein 2)
- ODR4 (odr-4 GPCR localization factor homolog)
- P4HA2 (prolyl 4-hydroxylase subunit alpha 2)
- PAGR1 (PAXIP1 associated glutamate rich protein 1)
- PVR (PVR cell adhesion molecule)
- RSU1 (Ras suppressor protein 1)
- TMCO1 (transmembrane and coiled-coil domains 1)
- UCP3 (uncoupling protein 3)
- ZNF407 (zinc finger protein 407)

Down-regulated or lower (32):
AKT1 AKTIP AP3D1 APEH ARHGAP26 ARID4B ASAP3 ASMT ATP5MJ ATP6V0E1 BTD CAST CCR1 CDKN2D CHN2 CSN1S1 DPF2 EIF3M ETF1 GAPDH HDC IDS MARS1 MELK MOCS2
NRIP3 PHGDH PODNL1 REEP4 RUVBL1 SLC5A6 XK
